Organism: Homo sapiens
Source: Harmonizome dataset LINCS L1000 CMAP Signatures of Differentially Expressed Genes for Small Molecules
Set type: small molecule perturbation
Association: gene-small molecule associations by differential expression of gene following small molecule perturbation
Measurement: gene expression by L1000 assay

Increased expression (31):
- 1060P11.3
- A2M (alpha-2-macroglobulin)
- ABCA1 (ATP binding cassette subfamily A member 1)
- ADD3 (adducin 3)
- ADIRF (adipogenesis regulatory factor)
- ATP8B1 (ATPase phospholipid transporting 8B1)
- CHI3L1 (chitinase 3 like 1)
- CRISP3 (cysteine rich secretory protein 3)
- CXCL12 (C-X-C motif chemokine ligand 12)
- CXCL14 (C-X-C motif chemokine ligand 14)
- EPHA3 (EPH receptor A3)
- GADD45B (growth arrest and DNA damage inducible beta)
- GOLGA8A (golgin A8 family member A)
- GOLGA8B (golgin A8 family member B)
- GOLGA8H (golgin A8 family member H)
- IFRD2 (interferon related developmental regulator 2)
- IRAG2 (inositol 1,4,5-triphosphate receptor associated 2)
- ITPR3 (inositol 1,4,5-trisphosphate receptor type 3)
- LDB2 (LIM domain binding 2)
- LOC100272216
- LPAR1 (lysophosphatidic acid receptor 1)
- NEAT1 (nuclear paraspeckle assembly transcript 1)
- PILRB (paired immunoglobin like type 2 receptor beta)
- PLAGL1 (PLAG1 like zinc finger 1)
- SAT1 (spermidine/spermine N1-acetyltransferase 1)
- SEL1L3 (SEL1L family member 3)
- SNHG32 (small nucleolar RNA host gene 32)
- STX1A (syntaxin 1A)
- TFPI (tissue factor pathway inhibitor)
- TNC (tenascin C)
- TRA2A (transformer 2 alpha homolog)

Decreased expression (17):
SESN1, NFKBIA, ADRB2, MAGEA3, NKX3-1, ATP6V1D, DDIT4, LAPTM4B, P3H2, VCAN, DRAM1, SQLE, FGFR2, PNP, MAGEA6, PCNA, DUSP14

Set: BRD-K29395450_PIK-93_HS578T_3_h_10_um
